Up-regulated Genes In HdhQ111 Mice Treated With Htt ASOs Vs Control GSE97101
Homo sapiens, Enrichr library HDSigDB Human 2021

Study: GSE97101
Set type: gene signatures collected for Huntington's disease research
Resource: https://www.hdinhd.org/

Genes (36):
- ZBP1 (Z-DNA binding protein 1)
- SLC38A5 (solute carrier family 38 member 5)
- IRF7 (interferon regulatory factor 7)
- IFITM2 (interferon induced transmembrane protein 2)
- GBP7 (guanylate binding protein 7)
- IL2RG (interleukin 2 receptor subunit gamma)
- IFIT1B (interferon induced protein with tetratricopeptide repeats 1B)
- IRGM (immunity related GTPase M)
- PIEZO1 (piezo type mechanosensitive ion channel component 1 (Er blood group))
- ANGPT2 (angiopoietin 2)
- IFITM3 (interferon induced transmembrane protein 3)
- PHF11 (PHD finger protein 11)
- DPP4 (dipeptidyl peptidase 4)
- LGALS9B (galectin 9B)
- TBX1 (T-box transcription factor 1)
- LGALS9C (galectin 9C)
- CD93 (CD93 molecule)
- IFI44 (interferon induced protein 44)
- NOS2 (nitric oxide synthase 2)
- IFITM1 (interferon induced transmembrane protein 1)
- SLFN5 (schlafen family member 5)
- GBP4 (guanylate binding protein 4)
- SLFN12L (schlafen family member 12 like)
- SERPINB6 (serpin family B member 6)
- SLC40A1 (solute carrier family 40 member 1)
- NLRC5 (NLR family CARD domain containing 5)
- LGALS9 (galectin 9)
- MNDA (myeloid cell nuclear differentiation antigen)
- PYHIN1 (pyrin and HIN domain family member 1)
- USHBP1 (USH1 protein network component harmonin binding protein 1)
- SLFN12 (schlafen family member 12)
- OAS2 (2'-5'-oligoadenylate synthetase 2)
- ICAM1 (intercellular adhesion molecule 1)
- UNC45B (unc-45 myosin chaperone B)
- OAS1 (2'-5'-oligoadenylate synthetase 1)
- IFIT1 (interferon induced protein with tetratricopeptide repeats 1)
